Organism: Homo sapiens
Source: Harmonizome dataset Carcinogenome Chemical Perturbation Carcinogenicity Signatures
Set type: small molecule perturbation
Association: gene-small molecule perturbation associations by differential expression of gene following small molecule perturbation
Measurement: gene expression by L1000 assay

Increased expression (15):
MINDY1, BAD, NOSIP, NUCB2, TMEM109, DNAJC4, ZW10, APBB2, FICD, CHEK2, BCR, PACSIN3, TRMT112, TMCC1, TXLNA

Decreased expression (21):
- PUF60 (poly(U) binding splicing factor 60)
- CIAPIN1 (cytokine induced apoptosis inhibitor 1)
- PIGB (phosphatidylinositol glycan anchor biosynthesis class B)
- ABL1 (ABL proto-oncogene 1, non-receptor tyrosine kinase)
- TM9SF3 (transmembrane 9 superfamily member 3)
- ZNF282 (zinc finger protein 282)
- MEPCE (methylphosphate capping enzyme)
- DNAJC15 (DnaJ heat shock protein family (Hsp40) member C15)
- PDSS1 (decaprenyl diphosphate synthase subunit 1)
- SCRN1 (secernin 1)
- GREM2 (gremlin 2, DAN family BMP antagonist)
- LORICRIN (loricrin cornified envelope precursor protein)
- RHOF (ras homolog family member F, filopodia associated)
- PAM16 (presequence translocase associated motor 16)
- UNC13D (unc-13 homolog D)
- MRGBP (MRG domain binding protein)
- TOE1 (target of EGR1, exonuclease)
- MPV17L-BMERB1 (MPV17L-BMERB1 readthrough)
- ZNF668 (zinc finger protein 668)
- PANK4 (pantothenate kinase 4 (inactive))
- LOC112694756 (uncharaterized LOC112694756)

Gene set: CRCGN015_HEPG2_48H:H20
estradiol 34.78 um perturbation at 48 h in HEPG2 (Carcinogenome)
